Organism: Homo sapiens
Source: Enrichr library LINCS L1000 Chem Pert
Set type: genes differentially expressed after treatment with a drug or compound
Resource: https://clue.io/

Up-regulated or higher (109):
- HOXC10 (homeobox C10)
- ADA2 (adenosine deaminase 2)
- GNAI1 (G protein subunit alpha i1)
- COLEC12 (collectin subfamily member 12)
- GPX3 (glutathione peroxidase 3)
- BAG2 (BAG cochaperone 2)
- SMC1A (structural maintenance of chromosomes 1A)
- WWTR1 (WW domain containing transcription regulator 1)
- TXNIP (thioredoxin interacting protein)
- IL2RG (interleukin 2 receptor subunit gamma)
- BTG2 (BTG anti-proliferation factor 2)
- IFITM1 (interferon induced transmembrane protein 1)
- GALNT6 (polypeptide N-acetylgalactosaminyltransferase 6)
- COL4A5 (collagen type IV alpha 5 chain)
- CRYAB (crystallin alpha B)
- HCLS1 (hematopoietic cell-specific Lyn substrate 1)
- TPBG (trophoblast glycoprotein)
- SECISBP2L (SECIS binding protein 2 like)
- CEP70 (centrosomal protein 70)
- FHL1 (four and a half LIM domains 1)
- NME4 (NME/NM23 nucleoside diphosphate kinase 4)
- ZBTB38 (zinc finger and BTB domain containing 38)
- CHL1 (cell adhesion molecule L1 like)
- MARCHF6 (membrane associated ring-CH-type finger 6)
- TTC3 (tetratricopeptide repeat domain 3)
- G0S2 (G0/G1 switch 2)
- GATM (glycine amidinotransferase)
- DEPTOR (DEP domain containing MTOR interacting protein)
- CAPG (capping actin protein, gelsolin like)
- CAV1 (caveolin 1)
- CELF2 (CUGBP Elav-like family member 2)
- MFAP5 (microfibril associated protein 5)
- EXPH5 (exophilin 5)
- MARCKS (myristoylated alanine rich protein kinase C substrate)
- ZIC1 (Zic family zinc finger 1)
- CAV2 (caveolin 2)
- ABCA1 (ATP binding cassette subfamily A member 1)
- SEC14L1 (SEC14 like lipid binding 1)
- MYL9 (myosin light chain 9)
- MSN (moesin)
- PIK3R1 (phosphoinositide-3-kinase regulatory subunit 1)
- STK26 (serine/threonine kinase 26)
- COL1A2 (collagen type I alpha 2 chain)
- ID4 (inhibitor of DNA binding 4)
- SFRP1 (secreted frizzled related protein 1)
- IRS1 (insulin receptor substrate 1)
- TGOLN2 (trans-golgi network protein 2)
- MXRA7 (matrix remodeling associated 7)
- MXRA5 (matrix remodeling associated 5)
- CCN2 (cellular communication network factor 2)
- ITM2A (integral membrane protein 2A)
- NIBAN1 (niban apoptosis regulator 1)
- CEP350 (centrosomal protein 350)
- ZNF91 (zinc finger protein 91)
- NFAT5 (nuclear factor of activated T cells 5)
- PLPP1 (phospholipid phosphatase 1)
- HACD1 (3-hydroxyacyl-CoA dehydratase 1)
- SMARCA1 (SNF2 related chromatin remodeling ATPase 1)
- NR1D2 (nuclear receptor subfamily 1 group D member 2)
- THBS4 (thrombospondin 4)
- TRA2A (transformer 2 alpha homolog)
- AKAP12 (A-kinase anchoring protein 12)
- GOLIM4 (golgi integral membrane protein 4)
- TKTL1 (transketolase like 1)
- CAP2 (cyclase associated actin cytoskeleton regulatory protein 2)
- PLIN1 (perilipin 1)
- EGR3 (early growth response 3)
- SRPRA (SRP receptor subunit alpha)
- PLOD2 (procollagen-lysine,2-oxoglutarate 5-dioxygenase 2)
- BHLHE40 (basic helix-loop-helix family member e40)
- ERBB4 (erb-b2 receptor tyrosine kinase 4)
- AOC1 (amine oxidase copper containing 1)
- ITGA4 (integrin subunit alpha 4)
- DMD (dystrophin)
- VLDLR (very low density lipoprotein receptor)
- IFRD2 (interferon related developmental regulator 2)
- MAOB (monoamine oxidase B)
- KDELR3 (KDEL endoplasmic reticulum protein retention receptor 3)
- RHOBTB3 (Rho related BTB domain containing 3)
- SF3B1 (splicing factor 3b subunit 1)
- TLE2 (TLE family member 2, transcriptional corepressor)
- FAM171A1 (family with sequence similarity 171 member A1)
- PCM1 (pericentriolar material 1)
- MEF2C (myocyte enhancer factor 2C)
- KCTD12 (potassium channel tetramerization domain containing 12)
- RBP4 (retinol binding protein 4)
- LAMP3 (lysosome associated membrane protein 3)
- BHLHE41 (basic helix-loop-helix family member e41)
- DUSP6 (dual specificity phosphatase 6)
- SH3BP5 (SH3 domain binding protein 5)
- RCBTB2 (RCC1 and BTB domain containing protein 2)
- MET (MET proto-oncogene, receptor tyrosine kinase)
- CLEC2B (C-type lectin domain family 2 member B)
- LMO3 (LIM domain only 3)
- MT1E (metallothionein 1E)
- IGFBP3 (insulin like growth factor binding protein 3)
- AUTS2 (activator of transcription and developmental regulator AUTS2)
- TRAK2 (trafficking kinesin protein 2)
- ADD3 (adducin 3)
- CTSV (cathepsin V)
- LOX (lysyl oxidase)
- MXI1 (MAX interactor 1, dimerization protein)
- COL5A2 (collagen type V alpha 2 chain)
- PTGS1 (prostaglandin-endoperoxide synthase 1)
- POSTN (periostin)
- ZBTB18 (zinc finger and BTB domain containing 18)
- IGFBP2 (insulin like growth factor binding protein 2)
- XIST (X inactive specific transcript)
- SLC26A2 (solute carrier family 26 member 2)

Down-regulated or lower (78):
AHNAK AQP3 ATP2A2 B4GALT5 C2CD5 CALM1 CCDC47 CD24 CDK1 CEACAM6 CEBPB CKS1B CRISP3 CSE1L CSTF1 CYB561 CYP1B1 DCK DHCR24 DNAJA1 DNAJB1 ETNK1 FGFR2 GATA2 GDI2
HSP90AA1 HSPA1A HSPA8 HSPD1 HSPH1 INHBB KLF4 KMO KRT13 KRT19 LMO2 MCL1 MED24 MMP11 MMP7 MSL1 MSMO1 MYC NAA38 NET1 NFKBIA NUP62 OPN3 PCNA POLR2I
PSMA7 PSMB4 RAB11FIP1 RAB5IF RPL27A RPLP2 RRM2 S100A7 S100A9 SCAND1 SCD SLC24A3 SLPI SNRPE SOCS1 SPINK1 SPINT2 SPRR3 SRSF6 STAU1 TDO2 TM9SF2 TSPAN13 TXLNA UBE3C
VCAM1 XBP1 ZWINT

Gene set: LJP006 SKBR3 24H-mitoxantrone-10
